PFKFB2
Homo sapiens, Harmonizome dataset LINCS L1000 CMAP CRISPR Knockout Consensus Signatures

6-phosphofructo-2-kinase/fructose-2,6-biphosphatase 2. The protein encoded by this gene is involved in both the synthesis and degradation of fructose-2,6-bisphosphate, a regulatory molecule that controls glycolysis in eukaryotes. The encoded protein has a 6-phosphofructo-2-kinase activity that catalyzes the synthesis of fructose-2,6-bisphosphate, and a fructose-2,6-biphosphatase activity that catalyzes the degradation of fructose-2,6-bisphosphate. This protein regulates fructose-2,6-bisphosphate levels in the heart, while a related enzyme encoded by a different gene regulates fructose-2,6-bisphosphate levels in the liver and muscle. This enzyme functions as a homodimer. Two transcript variants encoding two different isoforms have been found for this gene. [provided by RefSeq, Jul 2008] (NCBI Entrez Gene Database, 5208)

Link: https://ncbi.nlm.nih.gov/gene/5208
Set type: gene perturbation
Association: gene-gene associations by differential expression of gene A following perturbation of gene B
Measurement: gene expression by L1000 assay

Increased expression (250):
LTA4H, SFRP1, ID1, KRT7, NETO2, ZW10, FASN, CDC20, KIF20A, ID3, LMNB1, PBX1, MYH10, GNAS, BIRC5, MTA1, NUCKS1, SPARC, CLEC11A, TARBP1, PCYOX1L, SPRR1B, IKBKE, ANP32E, KRT5,
ALDH9A1, ANXA6, SIRT3, CHEK1, UNG, BCHE, KRT17, CRIP2, H1-10, AKR7A2, KRT14, CLCA2, CDCA4, LIG1, GSTA4, TUBA1A, NELFCD, CKAP4, THYN1, NFIB, SCGB2A2, S100A7, SHCBP1, C7, AMIGO2,
PTTG1, CENPF, CDKN1B, HNRNPD, NR2F1, PGAM1, JCHAIN, HADHA, SLC2A4RG, SDC1, ANP32A, U2AF1, GINS1, ADD3, RAB25, CCNA2, PDLIM2, CXCL12, TIMP3, ICMT, DHFR, EPAS1, ASF1B, CYB561, F2R,
CDCA3, FUS, CAD, PLK1, KRT6A, DSP, SCNN1A, NPM3, GLO1, GAPDH, CCNB2, PRMT1, CHKB, RXRA, KRT6B, LDOC1, KIF11, LTBP2, TRIP13, POLR2L, KRT16, SLC25A15, MTARC1, CRABP2, ITM2A,
ENO1, LMNB2, DLGAP5, SRPX, DDHD2, PNMA8A, NME4, FAM171A1, MEX3D, DCPS, SMARCD2, HOPX, EI24, DLST, PEBP1, SNRPA, SNRPB, NEK2, ADORA2B, FOXM1, HAUS4, FXYD6, HMGCS1, PTCH1, EFEMP1,
SCGB1D2, CYTL1, NRGN, CDC42, TUBB2A, HNRNPA0, ZFP36L2, SH3BGRL, NCAPD2, PXMP2, SF3B3, UBE2C, LAPTM4B, ARL6IP1, HMGB3, SEPHS1, RRM1, COL10A1, IMPDH2, APEX1, ALDH3A2, ARID4A, ASH2L, RBM8A, PRPF19,
RAD23B, SERPINB9, G3BP1, GABRP, SLC27A5, CDH1, HMGB2, CX3CL1, FXN, PI3, USP7, MPZL2, SKP2, RAB4A, MRPS27, WDR82, ATP6V0E2, DCXR, CS, GPD1L, KDM1A, KIF15, PDGFRA, RNASEH2A, SIVA1,
OAZ2, ACTL6A, FBL, CCNB1, SRSF6, IL2RG, GAL, PRKCA, SRM, CAPZB, DLL3, PWP1, SET, HMGN2, AUTS2, ATP5MC2, ACAD8, SPINT2, SERPINB3, COL4A6, PIN1, PAFAH1B3, SMARCA1, PARP1, RHOA,
EIF4B, PKP3, FANCL, MMP9, CST6, GSTP1, LGALS13, SLC37A4, LMO3, SIDT2, MTHFD1, CBR4, IGFBP2, ID4, NPR3, TAGLN, TPX2, LRBA, COG7, HNRNPA3, TAF15, CBR3, TOMM20, MEIS2, RIPK4,
HPF1, SLCO1B3, APH1A, FAM162A, CDC25B, ECI2, NCAPG2, CHIT1, KCNN4, TIA1, IMPA2, CDC7, ERG28, TRMT5, EFNA5, SPRR1A, SREBF1, FTO, BDH1, LBR, DNPH1, SEPTIN9, DHRS1, PIMREG, CRABP1

Decreased expression (248):
ATF3, HSPB8, CXCL8, S100P, CDKN1A, GADD45A, RRAGD, H2AC6, ASS1, CRYAB, STC1, LY96, HMOX1, PMAIP1, ZIC1, CFB, H1-2, RTN2, TMEM176B, CHAC1, EGR1, ASNS, HSPA1A, GNG11, AGT,
GPNMB, ATP6V1C1, P4HA2, GLRX, DDIT3, HTATIP2, GATM, MGLL, GPR137B, ADGRG2, SERPINB8, PPP1R15A, TIPARP, DHDDS, TPD52L1, H2BC5, SPINK1, MIR22HG, ISG20, NEAT1, FOSB, DUSP5, MOSPD1, PLA1A, ACKR3,
AKAP12, UCP2, SLC30A1, MAP1LC3B, TPBG, NRCAM, NEU1, MYRF, TGFA, SLC38A1, IFRD1, TMEM176A, MET, CALB1, ZBTB18, PLIN2, GOLT1B, GRK5, ADM, CHST2, BTG1, FGF13, SLN, CD55, TTC39A,
EVI2A, AKR1C3, NEFH, H2AC8, ABHD3, IFI27, H2BC9, ZFP36, TXNDC9, PLA2G2A, TDO2, NIBAN1, SAT1, GABARAPL1, CTSL, REG1A, DST, EGR3, DNAJB6, H2BC21, CITED2, CCL20, ANKRD12, IFI6, MAFF,
BAG2, RHOBTB3, STK26, MCTP1, MVP, WDR45, BAG3, UPP1, PDCD10, TEX10, CCNG2, CHN2, TSPAN8, NAV3, MX1, KRT23, CCN3, HSPH1, DNAJC6, SLC7A11, ANK2, F13A1, GAB2, IGF2R, CPD,
ZC3H15, BIN1, SAMSN1, NAT1, SULT1C2, WIPI1, PELO, GLUL, SNAP25, HSPA6, NPL, MAF, LGALS8, KLF9, MID1IP1, PIEZO2, BUD31, APOLD1, PDP1, ZEB2, DDA1, NAMPT, DNAJB2, PCDH17, RNF6,
DYNLL1, ARPP19, CCL4, CMAHP, TMEM260, ACSL1, GDF15, PDZK1IP1, LMBRD1, SNAI2, FOSL2, ANKRD11, TENT5A, ATP6V1G1, TAC1, CA2, CYP4B1, CLEC2B, BHMT2, IFIT3, G0S2, IFIT2, UFD1, JUNB, JMJD6,
PDZK1, SLC25A46, MT1M, FTH1, TTN, MEN1, GBA1LP, SST, NBN, NPC1, ZHX2, ARAP2, SLC35A3, ATP6V1E1, ADIRF, PFDN4, CLU, FRS2, ABHD4, KHDRBS3, CLGN, CLCN4, H2BC12, PLAAT3, IRF7,
BCAS1, YIPF3, RTCA, FHL2, SMPDL3A, MAN2A1, IL6, RC3H2, RAB9A, COQ10B, KLHL41, ATP6V0B, TGFBI, RETREG2, DOCK9, TNFAIP6, TMEM70, MS4A4A, SYT1, PARP12, ACTA1, DNAJC15, RNF13, BRD4, BTF3P11,
TUT7, YPEL5, SNAP23, CYTIP, PHLDA1, PTER, CSRP2, SOCS1, DES, PPP2R3C, ISG15, DACH1, CYB5R4, RNF115, ATP1A2, POLDIP2, AKAP8L, MITF, CNTN1, JAK1, MAGEA3, STC2, FXR1
